Gene list: CPC020 VCAP 6H-s(-)-timolol-10.0
Species: Homo sapiens
Database: Enrichr library LINCS L1000 Chem Pert
Set type: genes differentially expressed after treatment with a drug or compound
Resource: https://clue.io/

Up-regulated or higher (38):
- ARID5B (AT-rich interaction domain 5B)
- NCK2 (NCK adaptor protein 2)
- ARHGAP25 (Rho GTPase activating protein 25)
- HHEX (hematopoietically expressed homeobox)
- CENPS (centromere protein S)
- CDC14B (cell division cycle 14B)
- DHRS2 (dehydrogenase/reductase 2)
- HSPH1 (heat shock protein family H (Hsp110) member 1)
- RETREG2 (reticulophagy regulator family member 2)
- PLS1 (plastin 1)
- GPR161 (G protein-coupled receptor 161)
- CASP10 (caspase 10)
- CD74 (CD74 molecule)
- UBE2J1 (ubiquitin conjugating enzyme E2 J1)
- BLNK (B cell linker)
- ARPC4 (actin related protein 2/3 complex subunit 4)
- CPS1 (carbamoyl-phosphate synthase 1)
- AMDHD2 (amidohydrolase domain containing 2)
- TRAPPC6A (trafficking protein particle complex subunit 6A)
- GABBR1 (gamma-aminobutyric acid type B receptor subunit 1)
- ADH5 (alcohol dehydrogenase 5 (class III), chi polypeptide)
- ME2 (malic enzyme 2)
- PSMD9 (proteasome 26S subunit, non-ATPase 9)
- ANGPT2 (angiopoietin 2)
- MBNL1 (muscleblind like splicing regulator 1)
- BCAT1 (branched chain amino acid transaminase 1)
- ARFIP1 (ARF interacting protein 1)
- C6orf47 (chromosome 6 open reading frame 47)
- REX1BD (required for excision 1-B domain containing)
- POLD4 (DNA polymerase delta 4, accessory subunit)
- GHITM (growth hormone inducible transmembrane protein)
- ATP5MG (ATP synthase membrane subunit g)
- ATF7IP (activating transcription factor 7 interacting protein)
- BBX (BBX high mobility group box domain containing)
- ARFGAP2 (ARF GTPase activating protein 2)
- DLK2 (delta like non-canonical Notch ligand 2)
- CCDC144A (coiled-coil domain containing 144A)
- CEP97 (centrosomal protein 97)

Down-regulated or lower (31):
- AKT1 (AKT serine/threonine kinase 1)
- AP1S1 (adaptor related protein complex 1 subunit sigma 1)
- BEX4 (brain expressed X-linked 4)
- CD80 (CD80 molecule)
- CDKN2D (cyclin dependent kinase inhibitor 2D)
- COLGALT2 (collagen beta(1-O)galactosyltransferase 2)
- DDR2 (discoidin domain receptor tyrosine kinase 2)
- DPF2 (double PHD fingers 2)
- HNRNPL (heterogeneous nuclear ribonucleoprotein L)
- IFRD1 (interferon related developmental regulator 1)
- INF2 (inverted formin 2)
- ITCH (itchy E3 ubiquitin protein ligase)
- ITGBL1 (integrin subunit beta like 1)
- LPGAT1 (lysophosphatidylglycerol acyltransferase 1)
- MBD3 (methyl-CpG binding domain protein 3)
- PCBD1 (pterin-4 alpha-carbinolamine dehydratase 1)
- PNLIPRP2 (pancreatic lipase related protein 2 (gene/pseudogene))
- PRX (periaxin)
- PSMD10 (proteasome 26S subunit, non-ATPase 10)
- PTPRK (protein tyrosine phosphatase receptor type K)
- RBM6 (RNA binding motif protein 6)
- REEP4 (receptor accessory protein 4)
- REEP5 (receptor accessory protein 5)
- RPA1 (replication protein A1)
- SMNDC1 (survival motor neuron domain containing 1)
- TALDO1 (transaldolase 1)
- TCF20 (transcription factor 20)
- URI1 (URI1 prefoldin like chaperone)
- WASHC3 (WASH complex subunit 3)
- ZNF148 (zinc finger protein 148)
- ZNF629 (zinc finger protein 629)
